Experiment: TWIST1 OE MOUSE GSE50002 CREEDSID GENE 1078 UP
Species: Mus musculus (genes given as human orthologs)
Database: ChEA3 benchmark signatures
Content: genes that go up after a single transcription factor is knocked out, knocked down or overexpressed (GEO study)

Genes (368):
A4GALT, ABAT, ABCA2, ABCD1, ABHD4, ACSF2, ADAR, ADH1A, ADHFE1, AKAP13, AKAP7, ALDH2, ALDH3B1, ALDH6A1, ALG2, ANGPTL7, ANKRD12, ANTXR1, APOBEC1, APOD, APOF, ARFGAP3, ARG1, ARHGAP29, ARHGEF12,
ARHGEF25, ARSA, ATF3, ATG2A, ATL1, ATP6AP2, B4GALT5, BBS2, BBS4, BCAS3, BST2, BTD, BTG2, C12orf57, C3, CACFD1, CALCOCO1, CAMK2N1, CASP12, CASTOR2, CATSPERD, CAVIN2, CBX4, CCDC186, CCL5,
CCN1, CCPG1, CDC42EP5, CHRDL2, CISH, CLDN10, CLEC2D, CLIP3, CMTM3, CPQ, CREB3, CREBRF, CREG1, CTH, CTNS, CTSL, CTSO, CTTNBP2NL, CTXN1, CXCL10, CXCL17, CYP27A1, DAGLA, DAPK1, DDIT4,
DDR2, DDX60, DENND5A, DGKA, DHTKD1, DMPK, DNAL1, DPP7, DTX3L, DUSP1, DYRK1B, EDEM2, EGR1, EGR2, EID3, EIF2AK2, EPPIN, ERO1B, FAH, FAM120B, FBXL20, FBXO36, FCGRT, FGB, FGFR2,
FGFRL1, FGG, FKBP14, FMO1, FMO3, FOLH1, FOS, FOXN3, FOXO1, FZD2, GAA, GAB1, GAB2, GABARAPL1, GALM, GATD1, GBP2, GBP3, GBP7, GCH1, GDPD3, GDPD5, GGH, GGT1, GHR,
GLB1, GLIS3, GLRB, GNAO1, GNE, GPC4, GPNMB, GPR146, GPR75, GPT2, GRAMD1A, GRAMD1B, GRN, GSAP, H1-0, H1-2, H2BC4, HBEGF, HELZ2, HERC6, HEXA, HEXB, HP, HYAL1, ID3,
IDUA, IFI27, IFI35, IFI44, IFIT1, IFIT3, IFITM3, IFNGR2, IGFBP5, IL1R1, IL6ST, INPP1, INPP4A, INPP5K, INSR, IRF7, IRF9, IRGM, IRS2, ISG15, ITGBL1, ITM2B, ITM2C, JARID2, JUN,
KCNIP3, KDM7A, KHK, KIF5C, KLF15, KLHL24, LBP, LCN2, LGALS3BP, LGALS9, LGI3, LGR4, LIPA, LIPE, LIX1L, LPIN1, LRG1, LRP1, LRRC61, LY6E, MAFF, MAN2A2, MAP3K14, MAST4, MBLAC2,
MDM2, MEX3A, MFSD11, MIR192, MIR22, MME, MNDA, MOCS1, MOV10, MRO, MX2, MXD4, MXRA8, MYO6, NAGLU, NBR1, NDRG2, NECTIN2, NEDD9, NFAT5, NIPAL3, NPDC1, NR4A1, NRBP2, NRIP3,
NT5E, NUCB1, OAS2, OAS3, OASL, OBP2A, OGN, OMD, ORAI3, OS9, OVGP1, PARD6G, PARP11, PARP14, PCMTD1, PCMTD2, PCOLCE, PDCD4, PDGFC, PDGFRA, PDK2, PHYHD1, PINK1, PLA2G6, PLD3,
PLEC, PLEKHA5, PLIN3, PLSCR2, PNRC1, POF1B, POLR3GL, POR, PPP1R13B, PRKAR2B, PRKCE, PROM2, PRSS8, PRXL2A, PRXL2C, PSMB8, PSME1, PTPN13, PWWP3B, PXMP4, RAB17, RAB2B, RAB3IL1, RAB6B, RASD1,
RASSF4, RBL2, REEP6, RGS11, RHOB, RIGI, RND3, RNF213, RORC, RSAD2, RSRP1, RTP4, SAMD9L, SCARB2, SCARNA13, SCNN1A, SEC14L4, SELENBP1, SERINC5, SERPINF1, SESN1, SESN3, SFT2D2, SGTB, SIKE1,
SLC15A2, SLC17A5, SLC27A1, SLC31A2, SLC36A1, SLC49A4, SLC6A9, SLC7A7, SLC8B1, SMARCA2, SMIM14, SMPD1, SORBS3, SP100, SP110, SPTY2D1, SQOR, SRGAP2, SRR, STAT2, STAT5A, STRA6, SULT1A1, SYT7, TAFAZZIN,
TAP1, TAPBP, TCN2, TCP11L2, TGFB2, TGFBR3, THAP2, TLE4, TLR3, TMEM176A, TMEM50A, TMEM59, TNFSF10, TOR3A, TRAFD1, TRIB1, TRIM14, TRIM21, TRIM25, TRMT61B, TTC38, TTC7B, TXNDC16, UBE2L6, ULK1,
ULK2, UPRT, USP11, USP18, VEGFD, VWA5A, WDR45, WIPI1, XAF1, XBP1, YPEL2, YPEL3, YPEL5, ZC3H12C, ZCCHC24, ZDHHC1, ZFP36L1, ZFYVE1
